Gene set: L-ascorbyl-6-palmitate
Species: Homo sapiens
Database: Enrichr library LINCS L1000 Chem Pert Consensus Sigs
Set type: genes differentially expressed after treatment with a drug or compound
Resource: https://maayanlab.cloud/sigcom-lincs/#/Download

Up-regulated or higher (246):
SLC35E1, DNAJA3, VCAN, TAL1, NR2F6, RASSF4, GALNT3, GLUL, FABP7, PPP1R26, SLC27A3, AGTR1, MSLN, TESC, PNMA8A, RASA4, OAS3, IRAK1, TSPAN13, BACE2, ANGPT1, SCAF4, CANX, PPA1, PRR7,
RPS26, SYBU, ST14, HOMER3, NFE2L3, DEPP1, ARL5A, KDELR3, MPZL2, DCLK1, RIOX2, PDAP1, STK39, SLC19A2, SRM, SSX2IP, FILIP1L, PHC2, GTF3A, FGG, TPST2, DNM1L, NME1, CD14, ERAP2,
TPM1, ANXA3, TENT5A, NOL4, DHRS2, TLE1, KDM5D, SLC39A6, NUP210, ECPAS, TFRC, USO1, RAB1A, GNB1, STX12, CFD, ZYX, WSB2, MRPL34, TNFSF10, IKZF1, UBE2E3, AKAP1, LTF, PKM,
HLA-DQA1, ASXL2, TXNL4A, TNIK, TCL1A, XPO7, GMDS, SNX10, CST3, PHIP, MYT1L, MFAP5, HNRNPAB, LPP, CDH1, SYK, HLF, IL32, FAM120A, PSMD2, ZNF107, MYH10, CXCL12, NPY1R, ME2,
DMTN, RAP1GAP2, BICD2, MS4A4A, CD59, PIP4K2B, EXOC5, FZD4, PNN, MSRB2, TFF1, GAS7, NPIPB3, CD36, ALB, AREG, EXOSC4, S100A8, ELOVL2, TFPI, NEBL, ITGAV, LYN, ATP5MF, TGFBR2,
SCO2, TSEN2, TMEM131L, DLAT, MBD2, MXRA7, LMO3, CCND2, PCDH9, ADIPOQ, LSM5, TNFSF13, PRKAR2B, HELZ, EIF4G1, ZFYVE21, CACNA1D, ZBTB16, TJP2, MYB, PRDX2, FGF13, MPO, RNASE2, CMPK1,
DSP, FKBP5, MKNK2, SNRNP25, TBL1XR1, USP13, AP1S1, KIF14, YWHAH, KRT18, BFAR, SPTBN1, PLN, REPS1, DPP3, PON2, CPE, TPM4, MS4A6A, AP2M1, DLG1, RALYL, ENO1, CD163, CCN3,
OPA1, CDK6, SEC14L1, RRS1, CTPS1, PAEP, DEF8, IKBKE, ZNF593, POSTN, CLIC4, SERPINA3, ACYP2, MLXIP, EPCAM, MCCC1, MAP4K3, CLTC, MBOAT7, ZNF512B, TAGLN2, KCNJ16, SYNCRIP, TGFBI, GNG11,
VCP, MARCKS, ZMAT3, GNAS, VSIG4, MET, F5, C1S, UBE2G2, MOCOS, SPTSSA, ANAPC1, TLR2, BMP7, CDH3, F13A1, RUFY2, CDH18, NARF, RAB27A, HSPA1A, TM9SF2, DAAM1, NRN1, TIMM9,
SERPINA1, MRPS2, KRT19, KIAA0753, CTSE, BCR, ATP1A1, DHDDS, S100A9, SCD5, SETD6, GNA13, TCIM, FIS1, NRGN, B4GALT6, DUS1L, AKAP12, LRRFIP1, NOP16, APOLD1

Down-regulated or lower (242):
ARHGEF2 UBE2C ESR1 CHI3L1 RASA1 CDC20 SLC3A2 KRT23 CDH11 SLC7A8 OLFML2A NXT2 PBLD JCHAIN MXI1 CALML3 CH25H HSPA2 MLLT11 MATN2 VPS28 CFH ELF3 UCP2 MFAP2
SRC DNAJB9 GPR65 GTF2B CLIP2 MLPH TUBA1A AMOTL2 AKR1C2 CCNA1 MDK MAGED2 TSPAN7 HBP1 SRGN PRAME ACAA2 ACSL5 COLEC12 SLAMF7 TSC22D1 EPN2 RGS10 CLCA4 NUPR1
PBX1 PRSS21 HERC5 COL6A2 RPL39L TPM2 GSTM3 IGFBP4 PTK7 WLS PIM1 TM4SF20 TRIM16 NIT1 KRT17 FBP1 RCAN1 NELL2 GSTA1 PDGFRA CAMLG EIF1B ENPP2 ACKR3 VEGFA
PLPP3 G0S2 PRKACB CBLB CYTIP ALDH3A2 AKR1B10 PLIN2 KLK11 ARHGEF3 NVL STMN2 SLPI SCG5 SCGB1D2 HOXB2 ZDHHC13 HPGD FRZB SPINK1 MYO10 MMP11 FZD10 HERPUD1 COL3A1
HS2ST1 HNRNPA0 AKR1C3 TNFAIP8 SUPV3L1 CCNB2 CXCL3 ALCAM RGS2 ADM VIM SERPINB3 CLEC2B SLC7A11 CXCL1 ACP5 FRG1 PLAUR IGFBP2 GATA6 SLC47A1 CEACAM7 COL1A2 USP3 KLK5
ZNF586 GPR137B TDO2 SLC25A24 KRT6A CD40 TCEAL9 LCN2 MMP10 CXCL8 AKR1C1 TBC1D15 PDE4D HMOX1 CFDP1 HMGCR IRF9 MT1F ARMCX6 SMAD3 ADAMDEC1 NDRG1 CIRBP AMIGO2 TNNT1
DNTTIP2 BGN KLF10 DOCK1 MZB1 LITAF TMEM14A ATF4 AKR1B1 MAP2K6 PPFIBP2 GBA3 RGCC HSPA13 COL6A1 SECISBP2L BCHE CRABP2 CLIC5 FOXF1 NECTIN3 SULT1C2 RBP1 CXCL6 DHRS9
EML3 PCK2 ATP6V1D IL1R1 WNT5A PFKFB3 TOP2A SERPINE2 GALC CLGN LGALS8 CFAP20 NR0B1 KLK10 TXNDC9 FTH1 RAMP1 DUSP5 CA12 BTK NEFH GEM MT1G DERL2 PALLD
DDIT3 FOXO3 CYBRD1 CDKN2AIP PLD3 MAGEH1 CAMK2N1 CPS1 EVI2A FLNC BTG1 CEBPA STK10 LAMP5 NFIL3 COL16A1 SLC26A2 ARMCX2 SELENBP1 CHAC1 XCL1 FADS2 P3H2 QPCT SFN
BCAS1 CES1 KRT5 NAT1 CASP7 CST1 KLF5 COL7A1 TMSB15A SCGB2A1 SERPINB4 CCL20 SIRT1 TMEM97 APLP1 VNN1 CCRL2
